Silenced gene: COLGALT1
Species: Homo sapiens
Database: CM4AI KOLF21J CRISPRi Gene Perturbation Atlas, Harmonizome

Up-regulated genes (213):
FAM9B, REEP1, RASL10A, AWAT1, CDH10, PANX3, CABCOCO1, FSHR, HES3, TBC1D26, OR10G4, DUSP29, BHMT2, LDB3, RPS15A, RPL3L, TPH1, PTGER3, SIGLEC11, DNAI1, C20orf96, PHC2, PRG3, ANGPTL3, SOAT2,
ASPA, SCN3A, P3H1, BTNL8, PDE6C, OR10A3, MAP3K7CL, KIAA1958, TMEM278, MUC13, ZCCHC8, NABP1, OR51B5, GJA3, CLEC12A, C22orf31, ALX1, SUPT20HL1, COX6A2, SLC22A1, PPP1R3A, CCL28, RP1, XCL1, KCNA2,
TRIM7, SOWAHB, PRDM12, ARL14EP, SIGLECL1, HNF1A, ACSL5, PCDHGB4, LHX9, CHRNA1, CFAP45, OR2C3, IFIT1B, STIMATE, HHLA2, CST11, RALGAPA2, FNDC1, LRRC47, SLC22A16, AOC3, H2AC19, CTSS, SEPTIN6, FOXJ1,
CCR8, IL20RB, RAB3GAP2, CARD6, SHCBP1L, H2BC3, IL9R, TESPA1, ZSCAN22, GNPDA1, ANKRD62, NAPSA, SLC25A45, USP7, CDC20B, NR5A1, KDM3B, SLC5A11, LYZL6, SCML4, SAMD5, SRGN, THG1L, USF2, ANO6,
RTL1, PARP3, OR5P3, CKLF, NFKBIA, LRG1, DOLK, LRRC37A3, CDKN1B, TGM5, CLRN1, IL22RA2, C3AR1, EZHIP, DBH, TRPV3, LOX, FRMPD1, TNFSF4, DNAAF6, CBY2, EPM2A, DDN, FAM221B, ALOXE3,
FREM2, INKA1, DPPA3, ACE2, HACD3, CCNB3, SCN9A, HMGCLL1, LRRTM1, SHISA3, SLFN11, TBC1D23, RARA, LBHD1, SCRT1, CYP1A1, KLHL10, CD80, EMCN, MRPS12, WBP2NL, CD48, AKR7A3, STARD6, PRB2,
UTS2, FLG, SAMM50, ALPG, GBP6, SPIDR, FGF4, BMP2K, WEE2, CIMIP4, UBE3C, CLIP3, OLFML2A, PDK4, ERAP2, CFAP99, RPS8, SPRN, HNF1B, RUNDC3B, TREML4, TAAR6, BEAN1, GUCY2F, RHEX,
CSF1R, PLVAP, IER5L, MAGEC3, CXorf58, FNDC9, LGALS7B, PCDHGA8, FAM216A, PGAM4, CARD9, GCA, C22orf42, THEM4, SCUBE1, EIF4EBP2, LMO7, ZNF784, ZC3H12B, OSR2, GRAP2, HIGD2B, TMEM225B, SRPX2, S100B,
GPR85, DCAF4L1, GALK2, MC1R, SCNN1B, LECT2, EFCAB3, PLCH2, WDR53, CCDC9B, TNFSF13, FTL, PCDHA7
